# Blinc1 Pancreas Heterozygous Knockout GSE73711

Organism: Mus musculus
Source: Enrichr library RNA-Seq Disease Gene and Drug Signatures from GEO
Set type: genes differentially expressed between conditions of a GEO RNA-seq study
Resource: http://www.ncbi.nlm.nih.gov/geo/

Up-regulated or higher (497):
Rtraf, AC149090, Acaa2, Acad8, Acadl, Acadm, Acer2, Acp6, Adamts9, Add2, Adgrg1, Adi1, Adk, Adora1, Ahcyl1, Ak3, Aldh18a1, Aldh1b1, Aldoa, Alg2, Amy2a1, Amy2a5, Ankrd13b, Anxa13, Apobec3,
Aqp4, Arhgdig, Ass1, Atp13a1, Atp1a3, Atp5f1b, Atrip, Baiap2l1, Bcat1, Bcat2, Bhlha15, Brsk2, C1galt1, C1qbp, Calr, Camsap3, Ca9, Cat, Cbr1, Cbs, Ccbe1, Cckar, Cdc26, Cdc6, Cdh1,
Cela1, Cela3a, Cgn, Chac2, Cherp, Chp1, Chst2, Ciapin1, Clca3a1, Clcn2, Clcn6, Cldn10, Clpb, Clstn1, Clstn3, Clu, Cnksr3, Cog1, Copa, Copb1, Cox8a, Cpa2, Cpb1, Cpn1, Cpox,
Cpsf3, Crmp1, Cs, Csrp1, Cstf2, Cth, Ctrb1, Cyb561, Cyc1, Cyp51, Nopchap1, Dag1, Dars2, Dbf4, Dbh, Dbt, Dctn3, Dcx, Ddc, Ddx3x, Dennd2b, Dhcr24, Dhcr7, Dhx34, Dll1,
Dnajb11, Dpysl3, Dpysl5, Dusp9, Ecel1, Edem1, Edem3, Egln3, Eif2s3x, Eif3b, Eif3h, Eif3j1, Elavl1, Elavl3, Eno1, Erdr1x, Ergic2, Ero1b, Esrp2, Ezr, Fads1, Fam81a, Fam91a1, Fbln2, Fdft1,
Fdps, Fjx1, Flot2, Foxk2, Gabra4, Galnt2, Gap43, Gars1, Gata2, Gata4, Gatm, Gde1, Gdpd5, Gemin4, Gfi1, Gfpt1, Ggt1, Gm10182, Hmgn2-ps, Prss3l, Atp6-ps, GM11518, Gm12895, Gm12896, Gm13394,
Gm13456, Gm13841, Ccl21d, Gm28036, Capza1-ps1, Gm5537, Prss1l, Gm6166, Gm6206, Rps7-ps3, Gm7336, Gm7901, Gm7993, Gm8203, Gm8210, Gnai1, Gng2, Gorasp2, Gpr108, Gpx4, Gstm1, Gstm2, Gstm3, Gstm7, Gsto1,
Gtf2b, Gys1, H2ax, Hand1, Hba-a2, Hdac11, Hddc3, Herpud1, Hif3a, Hmga1, Hmgcr, Hmgcs1, Hmgn5, Hmmr, Hook1, Hsp90ab1, Hsp90b1, Hspd1, Hyou1, Iah1, Iars1, Ide, Idh3g, Idi1, Ina,
Inpp5f, Insig1, Irag2, Irs2, Islr2, Itgb1bp1, Jagn1, Jpt2, Kcmf1, Kcnh2, Kcnq2, Kdm6a, Kif1a, Kif5a, Kif5c, Kifc1, Klf15, Klk1, Kpna2, Kyat3, L1cam, Lad1, Larp1, Larp1b, Ldha,
Ldlr, Lfng, Lgr4, Lig3, Lin37, Lpin3, Lrig1, Lrrc59, Lrrc8b, Lss, Lta4h, Lxn, Lzts3, Magt1, Manba, Maoa, Map1b, Map2, Map2k3, Map6, Mapt, Mast3, Mat1a, Mboat1, Mboat2,
Mcfd2, Mecom, Melk, Mesd, Met, Metap2, Mgat2, Mgat4b, Mgll, Mgst1, Mia2, Mid1, Mknk1, Mllt11, Mpv17l, Msmo1, Myo5c, Nars1, Ncoa4, Ndrg1, Ndrg2, Ndrg4, Ndufa12, Ndufa8, Nefl,
Nefm, Nkx6-2, Nnt, Nolc1, Nop2, Nop56, Noxa1, Nphs1, Npy, Nr2f6, Nr5a2, Nsg1, Nsg2, Nsun2, Nt5dc2, Ntrk1, Nuak2, Nvl, Ogdh, Otud3, P2rx1, Pabpc1, Padi2, Pals2, Parm1,
Pbdc1, Pcbp3, Pcx, Pdhb, Pdia4, Pdk1, Per2, Pfkfb3, Pfkp, Phlda1, Phox2a, Pianp, Pigf, Pigq, Gpi1, Pik3c2g, Pim3, Pisd, Pla2g1b, Plac9, Plk2, Plpp5, Plppr3, Pls1, Plxna3, Pm20d1,
Polr1a, Ppm1h, Ppp1cb, Preb, Prkar2b, Prom1, Prph, Prpsap1, Prss1, Prss3, Try5, Ptcd3, Ptf1a, Ptp4a1, Qdpr, Qrich1, Qsox2, Rap1gap, Rap1gap2, Rars2, Rbbp9, Rbm47, Rbpjl, Reep1, Reep4,
Rer1, Ret, Rgs11, Rhou, Rims4, Rint1, Rnf126, Rnf181, RP23-402O17, RP24-388A6, RP24-78F23, Rpl15, Rpl15-ps3, Rpl26, Rpl3, Rpl34-ps1, Rps13-ps2, Rps18, Rps2, Rps3a2, Rps3a3, Rps4l, Rps6-ps4, Rps6ka6, Rpsa,
Rras2, Rsrc2, Rtn1, Rtn3, Scd1, Scly, Scml4, Scn3b, Sec11c, Sec23b, Sec24c, Sec61a1, Selenos, Serinc1, Serp1, Serpina1c, Serpini2, Sfxn1, Slc18a2, Slc1a5, Slc25a13, Slc25a5, Slc26a9, Slc30a5, Slc33a1,
Slc35g1, Slc38a1, Slc38a3, Slc39a14, Slc41a1, Slc6a2, Slc72a1, Slc7a1, Slc7a5, Sncg, Snd1, Snrpn, Sntb1, Snx14, Spcs3, Spint1, Spock3, Sqle, Srcap, Srebf2, Srpra, Srprb, Sst, St14, Stip1,
Stk39, Stmn2, Stmn3, Stmn4, Stra6, Strap, Stt3a, Suclg2, Sv2c, Syn2, Syngr2, Syp, Syt1, Syt4, Tbc1d15, Tecr, Tfap2b, Tfg, Th, Thyn1, Tlcd3a, Tm4sf4, Tmco1, Tmed11, Tmed2,
Tmeff1, Tmem135, Tmem184a, Tmem214, Tmem254, Tmem50b, Tmem54, Tmem63b, Tmem97, Tmx2, Tnfrsf21, Tnni1, Tob1, Tom1l1, Tpm3-rs7, Tram1, Trbc2, Trim44, Trim46, Try10, Tspan5, Tub, Tuba1a,
Tubb2a, Tubb2b, Tubb3, Tubb4a, Txndc5, Uba1, Ube2d3, Uchl1, Uck2, Ufl1, Uqcrfs1, Vamp7, Vapa, Vars1, Vat1l, Vstm2l, Wdtc1, Xbp1, Xlr3a, Xlr3b, Xrcc2, Yipf5, Zfpm1

Down-regulated or lower (497):
Ppic, Gm7536, Amy2a2, Gm10443, Gm21092, Ndufa12-ps, Slc25a4, Srsf3, Rps21, Npc2, Rps24, Hnrnpk, Plxnb2, Rnase4, Lars2, Armcx2, Rps16-ps2, Rplp1, Gapdh, Myl9, Nucks1, Tceal9, Ctsz, H2az1, Rps27a,
Noct, mt-Nd4, U2af2, Nupr1, Npm1, Chchd2, Thra, Oaz2, Anxa6, Fth1, AC152063, Wls, Mfap2, Ins1, Emp1, Sparc, Gcg, Rpl14, Ggh, Ccnd2, Cd81, Rab2a, Ddx3y, Rpl28-ps1, Ncoa4-ps,
Amy2a4, Akap12, Cpa1, Chgb, Epb41l4b, Wasf2, Mfap4, Col18a1, Zfp706, Mob1a, Rpl31, Btf3, Rpl19, Sumo2, Mcm6, Galnt11, Prdx2, Pbx1, Tra2b, Psmb4, Peg3, Krt8, Rps3a1, Nfib, Ywhaq,
Clps, Amy2a3, Rps27, Epcam, Ccl21a, Ddx5, Selenop, Spp1, Serinc3, Rpl27a, Igfbp4, Rps10, Oaz1, Cd63, Serf2, Rpl37, Eid1, Cnn3, Col6a3, Nme2, Cela3b, Pcdhgc3, Zim1, Picalm, Pik3c2a,
Rnase1, Rpl7, Rps8, Ubc, Gpc3, Col6a2, Cdc37, Pebp1, Scd2, mt-Atp6, Cnbp, Myh9, Gm8113, Wnk1, mt-Nd3, Dynll2, mt-Nd4l, Rcn3, Prrc2a, Tgm2, Cyp2c70, Cd248, Habp2, Anxa5, Cep85,
Col16a1, Maged2, Chd4, Muc1, Hmgn2, Gm10123, Arhgdia, Gnb1, Smoc2, Serpinh1, mt-Co3, Rbbp4, Tmed9, mt-Co1, Phgdh, Rpl27-ps3, Lum, Itm2a, Col6a1, Srrm2, Eif3f, Eef1b2, Rac1, Rpl24, Itgb1,
Rps19, Marcks, Sparcl1, Eif2s3y, H1f0, Sfrp1, Tpm3, Rps20, Gm10275, Trim35, Tuba1b, Ambp, Rps12-ps3, Gm10288, Myl12a, Igfbp5, Sulf2, Kctd12, Rpl35, Tyms, Anapc5, Gnas, Pxdn, Serpina6, Vim,
Ucp2, Gnb2, Csnk1a1, Rassf3, Dlk1, Cst3, Ywhae, Cxcl12, Hba-a1, Glud1, Rps18-ps6, mt-Nd5, Rplp2, Fus, Fkbp8, Hmgn1, Rpl41, 9530068E07Rik, Rnpep, Rps11, Nedd4, Cbx5, Axl, Morf4l2, Nisch,
Tspan9, Gc, Ldb1, Cnn2, Tmed6, Eef2, Ski, Fbn1, Ctnnb1, Gsn, Pyy, H3f3a, Uba52rt, Rps13, Ubb, Rpl23a, Lamp1, Tle5, Ctdsp2, Ppia, Cfl1, Hmgb2, Rps2-ps10, Fn1, Ttyh3,
Tubb5, Ifitm3, Ang, Ctsd, Trim28, Prkar1a, Rps5, Nnat, Rpl32, Cdc42, Tmed3, Rpl37a, Capza1, Bzw1, mt-Nd6, Zfp36l1, Fstl1, Ncapd2, Tmem176b, Kpnb1, Gm29216, Itm2b, Cdh11, Ddx6, Rps15,
Prrc2b, Maged1, Col12a1, Rpl4, Ins2, Srp54b, Ltbp4, Actg1, H3f3b, Rpl8, Rpl11, Rpl9, Hspa5, Rpl18, Lamp2, Chd9, Hdlbp, Rpsa-ps10, Rps18-ps5, Rack1, Gm15772, Arf4, Timp2, Ddx17, Rpl14-ps1,
Gm12191, Snrpb, Gcnt1, Hjurp, Sdcbp, Gm6863, Rpl36, Hnrnpa1, Lyz2, Eif4g2, Myl6, Podxl, Capn6, Rps14, Gtf2i, Dnmt3a, Col3a1, mt-Nd2, Odc1, Gm4332, Morf4l1, Gabarap, Slc38a6, Erp29, Capzb,
Rap1b, Pdia6, Prnp, Rpl13a, Ctnna1, Rpl10-ps3, Gm5641, Pam, Peg10, Kdm5d, Igf2, Iapp, Nrep, Tsc22d1, Igf2r, Tns3, Hbb-bt, Ssr2, Atp5me, Lasp1, Mdk, Apoe, Tbk1, Myh10, Col1a2,
Rps23-ps1, Ppib, Col1a1, Hnrnpa2b1, Tpt1-ps3, Vtn, Atp5f1a, Twsg1, Rpl7a, Rpl13, Cbx6, Grb10, Rps9, Rpl18a, Rps16, Ppp2ca, Rpl34, Rpl3-ps1, Gnai2, Igf1, Rps29, Tmsb4x, Islr, Rps17, Calu,
Ppp1ca, Mest, Marcksl1, Tmpo, Tpm1, Ivns1abp, Rpl17, Dars1, Mmp14, Ccnd3, Epn1, Gm10175, Fkbp9, Psap, Cel, Nrk, Nfix, Col4a1, Sulf1, Rpl22, Fabp5, Rbm3, mt-Atp8, Anxa2, Kpna2rt,
Bsg, Rpl10, Tpm4, Rps26, Polr2m, Pfn1, Dnaja1, Rpl23, Plagl1, Spink1, C1qa, Gm15500, Cald1, mt-Cytb, Edem2, Sh3bgrl, Atp5mc3, Nfic, Rpl35a, S100a6, Cdk4, Prss2, Prdx1, Nid1, Amy2b,
Fbn2, Nucleolin, Postn, Rps3, Eef1g, GM20390, Ftl1, Ccnd1, Tm9sf3, Rps25, Add1, Csde1, Eln, Chd3, Vcan, Rps7, Rpl15-ps2, Rrbp1, Alad, Rpl36a-ps2, Rpl36a, Rps28, Hnrnpc, Ifitm2, Mt2, Mlec,
Dcn, Ctsb, Actb, Csnk1d, Usp9x, Fkbp4, Rplp0, mt-Co2, Rpl29, Rps6, Gm9843, Rpl28, Ttr, Hspg2, Calm3, Ptn, P4hb, Rpl38, Eif4a1, Ckap4, Rpl39, Cela2a, Dnajc10, Grip2, Gm10359,
Chga, Pnliprp1, Mbtps1, Rps12, Mt1, Nucb1, mt-Nd1, Laptm4a, Tmsb10, Rps23, Rpl22l1, Tdh, Dbi, Eif4h, Gm28661, Rps15a, Atxn7l3b, Ccdc80, Tpt1, Gm12671, Gm10163, Hnrnpm, Flna, Sfrp2, Lgals1,
Eef1a1, Eif5a, Col5a2, Hmgb1, Rpl10a, Rpl10a-ps1, Ptk7, Rpl6, Cdkn1c, Asns, Col5a1, Qsox1, Rcn1, Akr1a1, Rpl15-ps6, Rps4x, Cd34, Hmga1b, Cavin1, Ptma, Bgn

Study: GSE73711
